Organism: Homo sapiens
Source: Enrichr library LINCS L1000 Chem Pert
Set type: genes differentially expressed after treatment with a drug or compound
Resource: https://clue.io/

Up-regulated or higher (38):
- ITSN2 (intersectin 2)
- DNTTIP2 (deoxynucleotidyltransferase terminal interacting protein 2)
- ABI2 (abl interactor 2)
- ECPAS (Ecm29 proteasome adaptor and scaffold)
- DECR2 (2,4-dienoyl-CoA reductase 2)
- IGHM (immunoglobulin heavy constant mu)
- PRAF2 (PRA1 domain family member 2)
- CCKAR (cholecystokinin A receptor)
- CUL9 (cullin 9)
- CENPN (centromere protein N)
- SLC38A7 (solute carrier family 38 member 7)
- MPP3 (MAGUK p55 scaffold protein 3)
- MLEC (malectin)
- CACNA1G (calcium voltage-gated channel subunit alpha1 G)
- MPZL1 (myelin protein zero like 1)
- ALDH9A1 (aldehyde dehydrogenase 9 family member A1)
- KCNMA1 (potassium calcium-activated channel subfamily M alpha 1)
- RELB (RELB proto-oncogene, NF-kB subunit)
- DICER1 (dicer 1, ribonuclease III)
- GABRA4 (gamma-aminobutyric acid type A receptor subunit alpha4)
- GNG5 (G protein subunit gamma 5)
- LHCGR (luteinizing hormone/choriogonadotropin receptor)
- KDM6A (lysine demethylase 6A)
- IL16 (interleukin 16)
- AQP1 (aquaporin 1 (Colton blood group))
- OPRM1 (opioid receptor mu 1)
- CD84 (CD84 molecule)
- MEAK7 (MTOR associated protein MEAK7)
- ALDOA (aldolase, fructose-bisphosphate A)
- XK (X-linked Kx blood group antigen, Kell and VPS13A binding protein)
- KCND3 (potassium voltage-gated channel subfamily D member 3)
- ADRA1A (adrenoceptor alpha 1A)
- CLEC1B (C-type lectin domain family 1 member B)
- CRBN (cereblon)
- CEP76 (centrosomal protein 76)
- AKAP13 (A-kinase anchoring protein 13)
- ZXDC (ZXD family zinc finger C)
- ITCH (itchy E3 ubiquitin protein ligase)

Down-regulated or lower (19):
ATF7IP, CELSR3, EEF1G, CACNB1, CDC42SE1, BLNK, DAG1, ARIH1, HOXA10, HDC, AAGAB, BABAM2, BBIP1, CASP1, ARID1A, BBS7, DR1, CNTLN, BMP15

Gene set: CPC001 PC3 6H-zuclopenthixol hydrochloride-10.0
